Organism: Homo sapiens
Source: Harmonizome dataset NIBR DRUG-seq U2OS MoA Box Gene Expression Profiles
Set type: drug perturbation
Association: gene-drug perturbation associations by differential expression of gene following drug perturbation
Measurement: gene expression by RNA-seq

Increased expression (1):
RPS14

Decreased expression (2):
- TMEM54 (transmembrane protein 54)
- FGFR1 (fibroblast growth factor receptor 1)

Set: BA-69-DU95_10uM
Dose=10uM, Doconexent, PPARalpha Agonists targeting PPARA (Novartis, 445580)
Link: https://pubchem.ncbi.nlm.nih.gov/compound/445580
